Organism: Homo sapiens
Source: Harmonizome dataset CM4AI KOLF21J CRISPRi Gene Perturbation Atlas
Set type: gene perturbation
Association: gene-gene perturbation associations by differential expression of gene A following perturbation of gene B
Measurement: gene expression by RNA-seq

Increased expression (195):
CLEC4C, PIK3C2G, HCRT, CDCP2, PADI6, SRL, SULT1A2, PLET1, LRRC31, ZIC4, GTSF1, CFAP54, CCDC27, MS4A13, SCEL, UGT2B7, CCNA1, LHFPL7, SQOR, WEE2, SCGB1A1, GPAT2, GSC2, CYP2D6, FAM187B,
CELA3B, ROBO4, AGTR1, PTPRH, DNASE1L2, INHBC, SDR9C7, FBXL8, VTN, CD19, GSTM5, MPP4, UBE2NL, QRSL1, BFSP2, IGFL3, SHD, SLC28A3, ARPP21, NOTUM, UBE2U, BIRC7, SLC23A3, FABP4, MYO1A,
TYRP1, LYVE1, LRRC53, PDILT, TMPRSS4, APOBEC3G, TAF9B, PKD2L1, FIMP1, ADGRG7, GPR33, LTB4R2, AVPR1A, GGTA1, CBY2, NFILZ, GLYATL1B, OR52P1, CFAP97D2, PRR20G, ADRB1, SAG, ADAM30, SYCP2, SLC22A14,
ISM2, ACTL10, SULT1B1, MAGEB1, EDAR, CHRD, AGT, OR51B5, TLR9, PGLYRP2, OR2D3, RNF183, ZNF705A, LOC124906892, TRIM55, APOF, PHACTR3, HCAR1, TEX19, SIRPD, LRRC15, TBC1D28, ALOX15B, ROM1, IL9R,
ITGB6, SLC17A8, TP53AIP1, GTF2A1L, KLK12, CLEC18C, CBX8, TAF7L, SPATA4, THBD, CAMK2A, CRYBB2, SERPINB12, DQX1, KCNA6, POLN, KLK11, NT5C1B, CHAT, IL26, IL27, MROH2A, KLHL10, ASCL5, PASD1,
SPINT4, G6PC2, DSPP, NPR3, C22orf31, PDK4, TAS2R46, ATP6V0D2, TRPM3, TRPM6, MYADML2, TSPAN19, SERPINB3, DDI1, TEX38, NAT16, PTK6, VCX3B, SPA17, STX6, SACK1F, CYP20A1, MCFD2, FN3KRP, SP140L,
WARS1, MAP4K2, RELB, CNTN6, CDON, NFKB1, USH1G, GALNT2, INSC, RHD, CEP97, DDC, S1PR1, ATXN7L2, PRR14L, TRIB2, PLD1, RANBP9, CYP2J2, RNASE6, SLC46A2, ZNF33A, PTPN5, TUBA4A, DNAJC30,
PIK3R4, CHPF2, BORCS5, GPR173, TNRC18, JOSD2, ARHGAP28, NUP160, ZNF749, ZNF713, FBXO6, DGKZ, EFCAB7, DMAC2L, SUGCT, AMN1, FXYD1, TMEM260, RND3, AURKA

Decreased expression (88):
FAM216B, MYT1L, SPEF2, REP15, PROX1, RANBP17, ZNF221, YPEL4, IFITM10, OTOF, VWC2L, PCDHGA9, ECSIT, PTCD3, DPF3, SYNPO2L, CATSPERD, COX8C, HAPLN2, ZNF773, EXOC3L1, LOC107986837, MAGEB17, VXN, ALPK2,
SFRP5, RRM1, TTC9B, OAZ3, GOLGA6A, FCRLB, RIN1, GRK4, CFAP410, SBDS, KCNN4, DYDC1, PDE11A, DCAF12L1, SLC45A4, CRTAC1, EIF3F, HCK, MMD2, ACBD3, ALG1, TBC1D8, IL1RAP, MEX3B, CHD9NB,
KCNJ8, MID2, PAQR6, EOLA1, CCDC74B, FHIT, CLSTN1, VIPR1, PANX2, UCHL5, WBP11, EML1, COASY, PGBD2, UPK1B, SPDYA, EXO5, ZNF442, MDH2, SCN4B, VWDE, COPRS, HARBI1, KLK14, MYO10,
ZNF267, ELP6, GINS2, C3, D2HGDH, PRKG1, ZNF287, SOX8, IBA57, CEP89, MAP2K6, RAB3A, MTA2

Set: MKNK2
MAP kinase interacting serine/threonine kinase 2. This gene encodes a member of the calcium/calmodulin-dependent protein kinases (CAMK) Ser/Thr protein kinase family, which belongs to the protein kinase superfamily. This protein contains conserved DLG (asp-leu-gly) and ENIL (glu-asn-ile-leu) motifs, and an N-terminal polybasic region which binds importin A and the translation factor scaffold protein eukaryotic initiation factor 4G (eIF4G). This protein is one of the downstream kinases activated by mitogen-activated protein (MAP) kinases. It phosphorylates the eukaryotic initiation factor 4E (eIF4E), thus playing important roles in the initiation of mRNA translation, oncogenic transformation and malignant cell proliferation. In addition to eIF4E, this protein also interacts with von Hippel-Lindau tumor suppressor (VHL), ring-box 1 (Rbx1) and Cullin2 (Cul2), which are all components of the CBC(VHL) ubiquitin ligase E3 complex. Multiple alternatively spliced transcript variants have been found, but the full-length nature and biological activity of only two variants are determined. These two variants encode distinct isoforms which differ in activity and regulation, and in subcellular localization. [provided by RefSeq, Aug 2011] (NCBI Entrez Gene Database, 2872)
